# BRD-K03449891_foretinib_BT20_3_h_3.33_um

Organism: Homo sapiens
Source: Harmonizome dataset LINCS L1000 CMAP Signatures of Differentially Expressed Genes for Small Molecules
Set type: small molecule perturbation
Association: gene-small molecule associations by differential expression of gene following small molecule perturbation
Measurement: gene expression by L1000 assay

Increased expression (37):
- 1060P11.3
- APLP2 (amyloid beta precursor like protein 2)
- CCL18 (C-C motif chemokine ligand 18)
- CD163 (CD163 molecule)
- CDC25B (cell division cycle 25B)
- CFD (complement factor D)
- DKK3 (dickkopf Wnt signaling pathway inhibitor 3)
- DMD (dystrophin)
- EPHX1 (epoxide hydrolase 1)
- FEZ1 (fasciculation and elongation protein zeta 1)
- FGFR3 (fibroblast growth factor receptor 3)
- FUCA1 (alpha-L-fucosidase 1)
- GABBR2 (gamma-aminobutyric acid type B receptor subunit 2)
- GRIA2 (glutamate ionotropic receptor AMPA type subunit 2)
- HBB (hemoglobin subunit beta)
- HMOX1 (heme oxygenase 1)
- HOPX (HOP homeobox)
- ID3 (inhibitor of DNA binding 3)
- KIT (KIT proto-oncogene, receptor tyrosine kinase)
- KLF4 (KLF transcription factor 4)
- LMO2 (LIM domain only 2)
- MAGEA3 (MAGE family member A3)
- MAGEA6 (MAGE family member A6)
- MEF2C (myocyte enhancer factor 2C)
- MKRN1 (makorin ring finger protein 1)
- PNMA1 (PNMA family member 1)
- QPRT (quinolinate phosphoribosyltransferase)
- S100A4 (S100 calcium binding protein A4)
- SEL1L3 (SEL1L family member 3)
- TCF4 (transcription factor 4)
- TLE1 (TLE family member 1, transcriptional corepressor)
- TLE4 (TLE family member 4, transcriptional corepressor)
- TSC22D3 (TSC22 domain family member 3)
- VCAN (versican)
- WIPF2 (WAS/WASL interacting protein family member 2)
- XIST (X inactive specific transcript)
- XYLT1 (xylosyltransferase 1)

Decreased expression (30):
- AAMDC (adipogenesis associated Mth938 domain containing)
- ATF3 (activating transcription factor 3)
- AZGP1 (alpha-2-glycoprotein 1, zinc-binding)
- BACE2 (beta-secretase 2)
- BTG3 (BTG anti-proliferation factor 3)
- CEMIP2 (cell migration inducing hyaluronidase 2)
- CYB5A (cytochrome b5 type A)
- DKK1 (dickkopf Wnt signaling pathway inhibitor 1)
- FOS (Fos proto-oncogene, AP-1 transcription factor subunit)
- FOSL1 (FOS like 1, AP-1 transcription factor subunit)
- G0S2 (G0/G1 switch 2)
- GADD45A (growth arrest and DNA damage inducible alpha)
- GEM (GTP binding protein overexpressed in skeletal muscle)
- IER3 (immediate early response 3)
- JUN (Jun proto-oncogene, AP-1 transcription factor subunit)
- LOX (lysyl oxidase)
- MAFF (MAF bZIP transcription factor F)
- MREG (melanoregulin)
- MYC (MYC proto-oncogene, bHLH transcription factor)
- NVL (nuclear VCP like)
- PPP1R15A (protein phosphatase 1 regulatory subunit 15A)
- RARRES2 (retinoic acid receptor responder 2)
- RETREG1 (reticulophagy regulator 1)
- TGFB3 (transforming growth factor beta 3)
- THBS1 (thrombospondin 1)
- TIMP3 (TIMP metallopeptidase inhibitor 3)
- TM4SF1 (transmembrane 4 L six family member 1)
- TMPRSS3 (transmembrane serine protease 3)
- TMSB15A (thymosin beta 15A)
- TXNRD1 (thioredoxin reductase 1)
